Organism: Mus musculus
Source: Enrichr library HDSigDB Mouse 2021
Set type: gene signatures collected for Huntington's disease research
Resource: https://www.hdinhd.org/

Genes (158):
Acp1, Actr1a, Acyp2, Add1, Adgrl1, Afdn, Aifm2, Ak1, Ak2, Alyreffm7, Ankhd1, Arap1, Arhgef4, Armc6, Arpp19, Asb13, Atp6v1e1, Bckdhb, Bnip3, Cacna1i, Cacnb4, Cavin3, Cd2bp2, Cdh11, Cdh7,
Cdk5r2, Clasp1, Clns1a, Cmas, Cnbp, Cndp2, Coa4, Commd6, Crtc1, Cstb, Cstf2t, Ctsc, Dbnl, Dgkd, Dnaja3, Dph2, Dph6, Dpy30, Dusp7, Dync1i1, Dynlrb1, Eif3d, Eif3h, Eif4ebp2, Eif5a2,
Ep400, Ephb6, Erc1, Exosc5, Exosc7, Exosc8, Fam171b, Fchsd2, Fxn, Gcsh, Gmfb, Herc3, Hspa14, Hspa2, Hypk, Inip, Katnip, Kptn, Lamtor2, Lrrc1, Lsm5, Lsm7, Mak16, Man2b1, Maob,
Med22, Mink1, Mon1a, Mrpl22, Mrpl40, Mrps18c, Mrps26, Msn, Mtfr1l, Naa12, Negr1, Nme1, Nt5m, Ntm, Nubpl, Nudt19, Nuf2, Nup133, Opcml, Pafah1b3, Pam16, Pcp4l1, Phc2, Phospho1, Pkib,
Pnpla7, Polr2h, Ppp1r37, Ppp6r2, Prickle1, Prkar2b, Prpf19, Psma2, Psma7, Psmb2, Psmc3, Ptbp2, Ptk7, Ptprm, Pura, Rab5c, Rad21, Rap2c, Rapgef6, Rgs17, Rnf25, Rnf7, Rngtt, Rnh1, Rtn4r,
Rusc2, Scrn2, Serpinb9h, Slc35f1, Slitrk4, Smg1, Snrpg, Sptan1, Srcin1, Sub1, Sympk, Tenm1, Tesk1, Tfcp2, Timm10b, Tmem178b, Tom1l2, Tpk1, Tra2a, Tra2b, Trappc2l, Trim36, Tsen34, Tsnax, Tspan13,
Uba3, Uba5, Ube2g2, Unkl, Vamp2, Vps37b, Vps37c, Ywhaz

Set: Striatum Protein Module pM9 (Magenta) PMID26900923
Study: PMID:26900923
